SYNCRIP (DataSet_02_10)
Homo sapiens, KnockTF

Method: differential expression after knockdown or knockout of a transcription factor or cofactor; direction is not given

Most changed genes, in the source's order (500):
PNCK, CA9, DOC2A, RUNX1T1, FLT1, PPFIA4, PLXDC1, DNAH6, ANK2, ADAMTS10, COL20A1, ZNF836, SCNN1A, LYNX1, PLA2G3, CELF4, SLC9A7, SPON2, MAGED4B, FPGT-TNNI3K, TPO, CSF3R, ATP1A2, TULP2, NRP1,
TRPV6, NECAB2, LRRC2, ALDH3A2, C1QTNF12, DPYSL3, TSPAN15, HPD, MCTP1, ADAM28, DMKN, GCKR, MYO3A, ACOXL, CACNA1F, EVPL, FMN1, CD300A, ADAP1, ICOSLG, MDGA1, MUC4, TRPM3, KLF12, RIMKLA,
PRG3, JAK3, MDFIC, ETNK2, SPOCK1, MEGF11, ITIH3, CDYL2, NR2F1, CRISPLD2, SHD, MT1X, CARMIL3, ATL1, SLC7A7, ANGPTL4, PADI4, MME, TNC, GNA15, EPHB2, SLC14A1, PLB1, S1PR5, CHSY3,
IL10RA, MYO15A, ALDH3B1, SPMAP2, TSC22D3, ARAP2, HPCAL4, SHOC1, RPA4, NAALAD2, BHLHE40, ADAMTS13, PLAAT4, ALDOC, SLC16A3, VSIG1, GRIA2, JCHAIN, MYCT1, EPHA2, KCND2, KRT222, NRN1L, VIPR1, GBP3,
TNFSF14, LRRN2, RPH3A, ANKRD37, DAB2IP, ITGAX, RGL1, TMEM125, CPZ, TSPAN6, SLC22A17, TMEM132B, AK7, CACNA1H, UBASH3B, RAB43, UCP3, PLPP3, SERPINE1, PRSS8, DLGAP3, ASB15, RBM46, ABCA9, SULF2,
MMP1, LOC100240735, CYP26A1, PDK4, WWC1, PLEKHB1, OTOP2, GCNT3, CYP11A1, KANK3, ZNF709, DBIL5P, CAPN11, CATSPERB, IL32, CLC, FNDC11, CD274, TNNC1, IZUMO1, CATSPER1, SLC11A1, TG, ANO2, WNT11,
ZNF541, FGF23, CDH26, CYP27A1, PDLIM3, ZHX2, MOV10L1, MYH15, LRRC70, KCP, HAVCR1, CPNE5, DGKI, CDHR1, CYRIA, INSIG1, KLK8, GDF2, SLC26A3, KIR2DL1, ZNF80, GRAMD2A, NPDC1, FUT1, TEX14,
EGR1, ALCAM, PRSS38, COL6A2, EBF1, ALS2CL, CRYM, AQP9, RNF183, NOXA1, TNS4, RASSF6, GRIK1, FPR3, GRAMD1B, TMEM40, CRYBB1, PRUNE2, GABRR2, PCDH12, EMX1, PIGR, KLF17, DRC3, TIGIT,
FAM3B, DEMA1, CAPN5, OXCT2, SH2D6, NEFM, NBEA, HOXC13, SIGLEC12, TTC22, CD74, VASH1, ABCA4, EFEMP2, COL9A3, NKG7, TGFB1I1, C2orf78, CYTIP, SOX8, NID1, DOCK5, SLC25A27, LYPD5, JAML,
OR2A20P, SP6, FJX1, ELF3, CFAP96, PLVAP, NAALADL2, PAEP, MADCAM1, PPL, FOLR1, TRIM2, RIPK3, FMN2, FCGR2B, TYROBP, YBX2, ZNF516, GARIN1B, LGALS4, WSCD2, NDRG1, PRF1, LDB2, ADHFE1,
BOLA1, HIC1, PKHD1L1, SLCO3A1, RFPL4A, CCNG2, MYO15B, TRIM9, COBL, GCK, SIGLEC9, PAQR5, ADAMTS17, MPZL2, TIAM1, SLC34A2, RSPH10B2, ROBO1, DSEL, SYCE1, HAP1, ALOXE3, GNG2, SPATA21, SERPINB2,
HLA-DPA1, TNF, PAPLN, LEMD1, DHDH, ZBTB20, SLC12A8, SH2D3C, LRRC32, PPP1R13L, RPPH1, RNF125, DPYSL4, PKD1L2, PAPPA, GLDC, TPST1, HAS1, HKDC1, CLEC18C, ERG, SLC18A2, DRC10, WWTR1, DCN,
C11orf96, ATG16L2, ARMH3, COL6A3, PLSCR4, SPAG4, GNRH2, IL1RN, SOHLH1, ATP8B5P, ADORA2A, SH3RF2, CLDN9, ZNF682, GFAP, CRIP2, EGR3, KLC3, ISG20, FAM138D, TCEA3, PIP5KL1, GALNT3, PLEKHG6, SP140,
CDH22, MN1, GTF2A1L, TBC1D3C, HMCN1, MSR1, GSDME, LAG3, FOS, SLC4A1, KCNJ15, ACSM1, PLPP7, PRKCE, YPEL3, AHSG, ADAMTS9, BCAM, DENND1C, GSTO2, SLC67A1, BCL6, GAS7, LTF, ADA2,
TMEM59L, HHLA2, MMP24, FCGR3B, AMN, SLFNL1, GRIN2A, AHNAK2, EYS, FAM111B, SIRPB2, EGFL6, NEU4, C1orf220, ARHGEF33, IQCF3, LOC63930, FADS1, BCL3, ALOX12, MMP11, RUNDC3A, PAGE4, CD70, KRT15,
ARL11, BTBD19, KISS1R, SLC6A13, PCSK9, MUC12, TNS1, SCN1B, TRAF1, IFI27L2, LTBP2, COPZ2, SGCE, NMUR1, PDE2A, ENO2, PFKFB4, BAIAP3, STARD4, LRP2, FSIP1, FGA, MGC16275, TUBA1A, TSKS,
ANKDD1A, FAM186B, CCNJL, IL34, RYR2, RASA4, EMID1, MTNR1A, SHC2, ADAMTS14, KLRC3, HGD, MAGEA9, TP53INP1, NLGN1, CFAP184, LINC03040, FAM178B, ENTPD2, P4HA1, CITED4, OR2AK2, ABTB1, LOXL4, RRAD,
ATAD3C, GZMB, FLJ21408, NRXN2, PANX2, GNB5, PRKCG, DRD2, FRZB, BTNL3, XKR6, C2CD4C, PRSS45P, DPYD, OR2C3, CRIPTO, ACRBP, SYS1-DBNDD2, GNG4, GDF15, TNFRSF14, KLK1, IGLON5, ACP5, A2ML1,
BSPRY, ARHGEF37, LOC148709, SNORD22, REEP2, KLHL24, ESPN, NHLRC4, H19, SEMA3G, SLC1A2, RHBDL3, KCNJ16, TCEAL7, SAMD11, APOL3, PPP1R1C, YPEL1, SFXN3, BEST1, PCDHGB3, HTRA3, ULBP2, PDGFA, HNF4A,
H3C6, SCIN, TPH2, PRRG2, UNC5B, STON1, OLFML2B, LOC730102, P2RX1, PELI2, TLCD3B, KIR2DL3, PALM, NRCAM, SH3TC1, ITGA6, ANKFN1, SCARF2, G0S2, NR5A2, H2BC7, BAAT, PLA2G6, SESN3, ARG2
